Locuses With Decreased DNA Methylation In Caudate Nucleus Of HD Vs Control GSE72778
Mus musculus, Enrichr library HDSigDB Mouse 2021

Study: GSE72778
Set type: gene signatures collected for Huntington's disease research
Resource: https://www.hdinhd.org/

Genes (40):
- Clic6 (chloride intracellular channel 6)
- Ghr (growth hormone receptor)
- Gfpt2 (glutamine fructose-6-phosphate transaminase 2)
- Axdnd1 (axonemal dynein light chain domain containing 1)
- Dcun1d4 (defective in cullin neddylation 1 domain containing 4)
- Nars2 (asparaginyl-tRNA synthetase 2 (mitochondrial)(putative))
- Pik3c3 (phosphatidylinositol 3-kinase catalytic subunit type 3)
- Hoxc4 (homeobox C4)
- Bmyc (brain expressed myelocytomatosis oncogene)
- Slc3a2 (solute carrier family 3 (activators of dibasic and neutral amino acid transport), member 2)
- H2bc15 (H2B clustered histone 15)
- Plin1 (perilipin 1)
- Flrt2 (fibronectin leucine rich transmembrane protein 2)
- Gnai2 (G protein subunit alpha i2)
- Tcp11l1 (t-complex 11 like 1)
- Ly6g5c (lymphocyte antigen 6 family member G5C)
- Casp9 (caspase 9)
- Ndufc1 (NADH:ubiquinone oxidoreductase subunit C1)
- Ndufb3 (NADH:ubiquinone oxidoreductase subunit B3)
- Creb5 (cAMP responsive element binding protein 5)
- Haus1 (HAUS augmin-like complex, subunit 1)
- Ubr5 (ubiquitin protein ligase E3 component n-recognin 5)
- St6gal1 (beta galactoside alpha 2,6 sialyltransferase 1)
- Adipor2 (adiponectin receptor 2)
- Hoxc6 (homeobox C6)
- Snx24 (sorting nexing 24)
- Robo1 (roundabout guidance receptor 1)
- Ulk1 (unc-51 like kinase 1)
- Stx6 (syntaxin 6)
- Calca (calcitonin/calcitonin-related polypeptide, alpha)
- Dchs1 (dachsous cadherin related 1)
- Nrg2 (neuregulin 2)
- Plscr3 (phospholipid scramblase 3)
- Hoxc5 (homeobox C5)
- Xk (X-linked Kx blood group antigen, Kell and VPS13A binding protein)
- Smc5 (structural maintenance of chromosomes 5)
- Klhl2 (kelch-like 2, Mayven)
- Rarres1 (retinoic acid receptor responder (tazarotene induced) 1)
- Phactr1 (phosphatase and actin regulator 1)
- Orai3 (ORAI calcium release-activated calcium modulator 3)
